Gene list: Pralsetinib_NCI-H661
Species: Homo sapiens
Database: Harmonizome dataset Tahoe Therapeutics Tahoe 100M Perturbation Atlas
Description: Pralsetinib perturbation in NCI-H661 cell line (Tahoe Therapeutics)
Set type: drug perturbation
Association: gene-drug perturbation associations by differential expression of gene following drug perturbation
Measurement: gene expression by RNA-seq

Increased expression (100):
- COL11A1 (collagen type XI alpha 1 chain)
- ANKRD33B (ankyrin repeat domain 33B)
- HSP90AB1 (heat shock protein 90 alpha family class B member 1)
- LOC102724023 (glutamine amidotransferase class 1 domain containing 3B)
- PARD3B (par-3 family cell polarity regulator beta)
- HSP90B1 (heat shock protein 90 beta family member 1)
- ENO1 (enolase 1)
- FOXP2 (forkhead box P2)
- HNRNPC (heterogeneous nuclear ribonucleoprotein C)
- KMT2E (lysine methyltransferase 2E (inactive))
- EEF2 (eukaryotic translation elongation factor 2)
- ZC3HAV1 (zinc finger CCCH-type containing, antiviral 1)
- COL5A2 (collagen type V alpha 2 chain)
- PABPC1 (poly(A) binding protein cytoplasmic 1)
- RASAL2 (RAS protein activator like 2)
- B2M (beta-2-microglobulin)
- PEG10 (paternally expressed 10)
- TTC3 (tetratricopeptide repeat domain 3)
- CDH6 (cadherin 6)
- CCDC88A (coiled-coil and HOOK domain protein 88A)
- RERE (arginine-glutamic acid dipeptide repeats)
- NFAT5 (nuclear factor of activated T cells 5)
- CSRNP3 (cysteine and serine rich nuclear protein 3)
- RPLP0 (ribosomal protein lateral stalk subunit P0)
- SERTAD2 (SERTA domain containing 2)
- HSPA9 (heat shock protein family A (Hsp70) member 9)
- GPBP1 (GC-rich promoter binding protein 1)
- SEMA3C (semaphorin 3C)
- PTMA (prothymosin alpha)
- PCBP2 (poly(rC) binding protein 2)
- SYT1 (synaptotagmin 1)
- PDE4D (phosphodiesterase 4D)
- DENND4C (DENN domain containing 4C)
- USP9X (ubiquitin specific peptidase 9 X-linked)
- GPHN (gephyrin)
- LMO7 (LIM domain 7)
- RAD51B (RAD51 paralog B)
- EXT1 (exostosin glycosyltransferase 1)
- ASPH (aspartate beta-hydroxylase)
- DDIT4 (DNA damage inducible transcript 4)
- FBXO11 (F-box protein 11)
- PUM2 (pumilio RNA binding family member 2)
- HSP90AA1 (heat shock protein 90 alpha family class A member 1)
- ITPR2 (inositol 1,4,5-trisphosphate receptor type 2)
- STAT1 (signal transducer and activator of transcription 1)
- XPO1 (exportin 1)
- DSCAM (DS cell adhesion molecule)
- GLS2 (glutaminase 2)
- POLR2A (RNA polymerase II subunit A)
- SIPA1L1 (signal induced proliferation associated 1 like 1)
- DIAPH3 (diaphanous related formin 3)
- APP (amyloid beta precursor protein)
- MAP4K4 (mitogen-activated protein kinase kinase kinase kinase 4)
- SAMD4A (sterile alpha motif domain containing 4A)
- INTS6 (integrator complex subunit 6)
- COL3A1 (collagen type III alpha 1 chain)
- WNK1 (WNK lysine deficient protein kinase 1)
- PCDH18 (protocadherin 18)
- ARHGAP26 (Rho GTPase activating protein 26)
- NUFIP2 (nuclear FMR1 interacting protein 2)
- MNAT1 (MNAT1 component of CDK activating kinase)
- FOXO1 (forkhead box O1)
- SYNE2 (spectrin repeat containing nuclear envelope protein 2)
- CALR (calreticulin)
- RPS6KC1 (ribosomal protein S6 kinase C1)
- PPFIBP1 (PPFIB scaffold protein 1)
- GOLGA4 (golgin A4)
- AKAP12 (A-kinase anchoring protein 12)
- HIVEP2 (HIVEP zinc finger 2)
- RAB30 (RAB30, member RAS oncogene family)
- UBC (ubiquitin C)
- PDE3A (phosphodiesterase 3A)
- MYL6 (myosin light chain 6)
- NDRG1 (N-myc downstream regulated 1)
- ACIN1 (apoptotic chromatin condensation inducer 1)
- PIK3R3 (phosphoinositide-3-kinase regulatory subunit 3)
- FNDC3A (fibronectin type III domain containing 3A)
- EIF3A (eukaryotic translation initiation factor 3 subunit A)
- RAPGEF2 (Rap guanine nucleotide exchange factor 2)
- DNAJA1 (DnaJ heat shock protein family (Hsp40) member A1)
- PHF3 (PHD finger protein 3)
- FNBP1L (formin binding protein 1 like)
- ELOF1 (elongation factor 1)
- ELF2 (E74 like ETS transcription factor 2)
- ZEB2 (zinc finger E-box binding homeobox 2)
- HNRNPH1 (heterogeneous nuclear ribonucleoprotein H1)
- PCM1 (pericentriolar material 1)
- LOC112694756 (uncharaterized LOC112694756)
- HNRNPD (heterogeneous nuclear ribonucleoprotein D)
- HDAC9 (histone deacetylase 9)
- CTNNBL1 (catenin beta like 1)
- HMGB2 (high mobility group box 2)
- HUWE1 (HECT, UBA and WWE domain containing E3 ubiquitin protein ligase 1)
- ZNF638 (zinc finger protein 638)
- CDH19 (cadherin 19)
- DYNC1H1 (dynein cytoplasmic 1 heavy chain 1)
- CELF1 (CUGBP Elav-like family member 1)
- EIF2S2 (eukaryotic translation initiation factor 2 subunit beta)
- HNRNPA2B1 (heterogeneous nuclear ribonucleoprotein A2/B1)
- EEF1A1 (eukaryotic translation elongation factor 1 alpha 1)

Decreased expression (100):
CADM2, IMMP2L, CTNNA2, MDK, TRIO, FNDC3B, COL1A2, CTNNA3, ERBB4, EMP1, SIPA1L3, HS3ST5, SRP54, NUCKS1, CDH4, NEBL, CDH10, ITGB1, VIM, THOC2, UPP1, SNX6, CAMTA1, ADGRL3, BMPR2,
GAPDH, TMSB10, STRN3, MARCKS, MEIS2, SLC5A3, HNRNPU, ATP5F1B, IGF1R, PFN1, GALNTL6, GPC3, NRG1, DMD, SLC38A2, MAP4, SMYD3, PLEKHB2, BACH2, HCN1, ACTG1, CENPF, RAI1, UACA, MRPS6,
UBE2K, RPL8, MARCHF6, POTEF, ZNF385D, SETD5, RPS2, HSPB1, CEP192, PHF21A, RTN4, NPAS3, ZMYM2, UBR5, LYST, RAB6A, FBXO17, PPM1B, VPS13B, KLHL5, RPS6, ZFAND3, RPS21, MAP1LC3B, FTL,
PAN3, LUC7L3, ANXA1, ZDHHC20, MAP3K2, ADGRV1, ZMYM4, DENND5B, NKTR, RFPL4B, KPNB1, IRF2BP2, TPX2, ASXL1, RPS8, SBF2, RPS13, RAB31, RPS16, VAPA, RPL34, RPL6, CERT1, RPLP2, SERF2
